Organism: Homo sapiens
Source: Harmonizome dataset Tahoe Therapeutics Tahoe 100M Perturbation Atlas
Set type: drug perturbation
Association: gene-drug perturbation associations by differential expression of gene following drug perturbation
Measurement: gene expression by RNA-seq

Increased expression (100):
- MYH9 (myosin heavy chain 9)
- PLEC (plectin)
- MT2A (metallothionein 2A)
- LAMB3 (laminin subunit beta 3)
- CALR (calreticulin)
- HSP90AB1 (heat shock protein 90 alpha family class B member 1)
- ACTG1 (actin gamma 1)
- HNRNPA2B1 (heterogeneous nuclear ribonucleoprotein A2/B1)
- RPL4 (ribosomal protein L4)
- HNRNPH1 (heterogeneous nuclear ribonucleoprotein H1)
- TOP1 (DNA topoisomerase I)
- EEF2 (eukaryotic translation elongation factor 2)
- AHNAK (AHNAK nucleoprotein)
- RPL23 (ribosomal protein L23)
- TMSB4X (thymosin beta 4 X-linked)
- PPP1R15A (protein phosphatase 1 regulatory subunit 15A)
- RPL3 (ribosomal protein L3)
- SACK1A (scaffolding CK1 anchoring protein A)
- BIRC3 (baculoviral IAP repeat containing 3)
- DSPP (dentin sialophosphoprotein)
- RACK1 (receptor for activated C kinase 1)
- FN1 (fibronectin 1)
- ERRFI1 (ERBB receptor feedback inhibitor 1)
- HNRNPA1 (heterogeneous nuclear ribonucleoprotein A1)
- PABPC1 (poly(A) binding protein cytoplasmic 1)
- ITGB1 (integrin subunit beta 1)
- KRT8 (keratin 8)
- HOMER2 (homer scaffold protein 2)
- G0S2 (G0/G1 switch 2)
- MYL6 (myosin light chain 6)
- KRT7 (keratin 7)
- KRT18 (keratin 18)
- RPS3 (ribosomal protein S3)
- EIF1 (eukaryotic translation initiation factor 1)
- YWHAZ (tyrosine 3-monooxygenase/tryptophan 5-monooxygenase activation protein zeta)
- TPI1 (triosephosphate isomerase 1)
- PGK1 (phosphoglycerate kinase 1)
- AREG (amphiregulin)
- ATP2B4 (ATPase plasma membrane Ca2+ transporting 4)
- SRRM2 (serine/arginine repetitive matrix 2)
- HIF1A (hypoxia inducible factor 1 subunit alpha)
- FLNA (filamin A)
- MSN (moesin)
- ENO1 (enolase 1)
- RAD23B (RAD23 nucleotide excision repair protein B)
- RPSA (ribosomal protein SA)
- ITPR3 (inositol 1,4,5-trisphosphate receptor type 3)
- VEGFA (vascular endothelial growth factor A)
- HDGF (heparin binding growth factor)
- TACSTD2 (tumor associated calcium signal transducer 2)
- NUP58 (nucleoporin 58)
- TNIP1 (TNFAIP3 interacting protein 1)
- NME2 (NME/NM23 nucleoside diphosphate kinase 2)
- BHLHE40 (basic helix-loop-helix family member e40)
- MAP4K4 (mitogen-activated protein kinase kinase kinase kinase 4)
- PTP4A2 (protein tyrosine phosphatase 4A2)
- HSPD1 (heat shock protein family D (Hsp60) member 1)
- SET (SET nuclear proto-oncogene)
- KDM3A (lysine demethylase 3A)
- YWHAG (tyrosine 3-monooxygenase/tryptophan 5-monooxygenase activation protein gamma)
- BASP1 (brain abundant membrane attached signal protein 1)
- MPRIP (myosin phosphatase Rho interacting protein)
- ESRP1 (epithelial splicing regulatory protein 1)
- HNRNPD (heterogeneous nuclear ribonucleoprotein D)
- UPP1 (uridine phosphorylase 1)
- NIBAN2 (niban apoptosis regulator 2)
- RPS12 (ribosomal protein S12)
- PKM (pyruvate kinase M1/2)
- RAD21 (RAD21 cohesin complex component)
- MAL2 (mal, T cell differentiation protein 2)
- NFE2L1 (NFE2 like bZIP transcription factor 1)
- TPM3 (tropomyosin 3)
- PTPRF (protein tyrosine phosphatase receptor type F)
- TUBB (tubulin beta class I)
- RPS17 (ribosomal protein S17)
- HILPDA (hypoxia inducible lipid droplet associated)
- SEMA3B (semaphorin 3B)
- ATP2B1 (ATPase plasma membrane Ca2+ transporting 1)
- MIER1 (MIER1 transcriptional regulator)
- YBX1 (Y-box binding protein 1)
- PABPN1 (poly(A) binding protein nuclear 1)
- MMAB (metabolism of cobalamin associated B)
- EREG (epiregulin)
- RNF145 (ring finger protein 145)
- NUMA1 (nuclear mitotic apparatus protein 1)
- NCKAP1 (NCK associated protein 1)
- PRKDC (protein kinase, DNA-activated, catalytic subunit)
- EEF1G (eukaryotic translation elongation factor 1 gamma)
- COL6A2 (collagen type VI alpha 2 chain)
- DNAJC5 (DnaJ heat shock protein family (Hsp40) member C5)
- SLC2A1 (solute carrier family 2 member 1)
- HNRNPU (heterogeneous nuclear ribonucleoprotein U)
- PFKP (phosphofructokinase, platelet)
- XPOT (exportin for tRNA)
- FLNB (filamin B)
- CCNY (cyclin Y)
- ANKRD11 (ankyrin repeat domain 11)
- FMNL2 (formin like 2)
- KLF6 (KLF transcription factor 6)
- KLF7 (KLF transcription factor 7)

Decreased expression (100):
GAPDH, ITGA2, NDRG1, MYO6, ZSWIM6, TM4SF1, HMGA1, FTL, RAB11FIP1, EXT1, LIMCH1, LMO7, RAB7A, ALCAM, SAMD4A, FBXO32, ERBIN, POTEF, ARID4B, ASPH, CD2AP, DTNA, ABL2, DSG2, KDM5B,
GBE1, FHIP1A, ATP1B1, UBE2H, MACC1, ZFAND3, PDLIM5, GOLGA4, ARIH1, PTMA, KMT2E, JMJD1C, BLZF1, UBR5, RBM39, DCBLD2, FUT8, MYO1E, TXNIP, ITCH, MBOAT2, NIPBL, RALGPS2, SPAG9, TAX1BP1,
PARP14, ANXA2, TMEM263, RICTOR, ELL2, GPBP1, FBXO11, SEMA3A, AP3B1, MCU, PPP2R3A, RCOR1, ASH1L, SVIL, MED13, RBM47, MAN2A1, ANKHD1, NR3C2, PTK2, SEC31A, FNIP1, COPB1, AFF4, ZNF292,
UBE2D3, BBX, NFAT5, NPEPPS, ARHGAP5, GOLGB1, SMURF1, SEPTIN11, RLF, NFKB1, EPCAM, ANTXR2, PLSCR1, UBC, TMF1, CLDN4, ERC2, HSP90AA1, MXD1, TENT2, NFKBIZ, NPM1, INPP4B, MKLN1, STAU1

Gene list: Edoxaban (tosylate monohydrate)_NCI-H2347
Edoxaban (tosylate monohydrate) perturbation in NCI-H2347 cell line (Tahoe Therapeutics)
